Organism: Homo sapiens
Source: CM4AI KOLF21J CRISPRi Gene Perturbation Atlas, Harmonizome

Up-regulated genes (212):
ACKR1, ADGB, AFF3, AICDA, ALKAL2, AQP7, ARHGAP15, ATP13A4, ATP4B, AVPR1A, BHLHE40, BPIFB1, BRD8, BSND, BSPH1, C11orf96, C1orf105, C1QL4, C2orf78, CALHM1, CAPN9, CC2D2B, CCDC116, CD300LF, CD5L,
CDC20B, CDC42SE2, CEACAM20, CELF6, CFAP276, CFP, CHRM1, CIB4, CIITA, CLEC12A, CLEC4A, COX6B2, CPB1, CRYBB3, CUL1, CXorf65, CYP26B1, DCST1, DHH, DMTN, DNAAF19, DNAH8, DNAJC4, DQX1, DRC5,
DUXB, EDAR, ENTHD1, EPOR, ERAP2, F2, FAM209A, FBRS, FBXL15, FBXW9, FCRLB, FGA, FGF7, FMR1NB, FOXR1, GABRB2, GALNT15, GALR2, GCFC2, GDF7, GLT6D1, GOLGA8R, GPD1, GREP1, GRIA1,
GRIA4, GZMM, HAMP, HBG1, HCK, HHLA2, HIGD1C, HMMR, HSD3B7, HSPA12B, HSPB7, IGBP1, IL2RA, ILK, IMPG1, INHBB, ISL2, ISLR, ITGA8, JSRP1, KCNA7, KCNH4, KIF21A, KLHL41, KRT20,
LAMB3, LIPJ, LRRC15, LRRN4CL, LRTM3, LY6G6C, LYPD5, MAJIN, MAN2C1, MGAM, MIXL1, MOB3C, MOV10L1, MS4A1, MST1, MTRF1L, MYADML2, MYO1A, MYO1B, MYO7A, MYPN, MZB1, NAPA, NCOA2, NDUFS6,
NEU4, NGFR, NOX1, NPR3, NSMF, OOSP4A, OR1B1, OR5A1, OR6B1, OR6J1, OTOF, PCDHA2, PCMT1, PCNX3, PGM5, PLA1A, PLAAT2, PLVAP, PNLDC1, PNLIPRP1, PODN, POU3F2, POU6F1, PPA2, PRAP1,
PRG4, PRR23A, PRR35, PTGDR, PTH, PTPRH, PXMP2, RHEX, RORA, RTP3, S100A1, SAMD5, SCG2, SDSL, SGCA, SIRAL2, SIRPB2, SLC18A3, SLC22A16, SLC25A45, SLC27A4, SLC2A7, SLC36A3, SLC39A4, SMIM23,
SNAI2, SPX, SRSF11, STT3A, SULT1A4, TAS1R2, TAS2R1, TBX15, TBX5, TBXAS1, TCEA3, TCP11X2, TEX12, TGM6, TKT, TMEM72, TMIGD2, TNFSF18, TP53AIP1, TPSB2, TRAPPC8, TRPM8, TTC39C, UCP1, UGT2B15,
VSIR, VWA7, VXN, WDR64, WFDC9, YIPF7, ZCCHC12, ZNF80, ZNF831, ZNF843, ZP2, ZPBP

Silenced gene: REEP3
